Organism: Homo sapiens
Source: Harmonizome dataset LINCS L1000 CMAP CRISPR Knockout Consensus Signatures
Set type: gene perturbation
Association: gene-gene associations by differential expression of gene A following perturbation of gene B
Measurement: gene expression by L1000 assay

Increased expression (250):
ADI1, CA2, STAP2, ABHD4, NUSAP1, S100P, XIC, PIP5K1B, KRT18, MGAM, SIK1, IL7R, PAK1, FOSL2, PDZK1, MS4A3, CCL5, WT1, GRB7, EHF, CLC, NR4A2, MICAL2, FZD5, CD55,
CRISP3, CEACAM1, ATF3, TLK2, SH3YL1, PCK1, QPCT, FGFR3, ODC1, KRT8, CITED2, ANXA3, SLC47A1, PPBP, TOB1, PRKAR2B, CPA3, S100A12, TST, BASP1, CHP1, CTSV, DSP, CD9, HSD11B2,
HBD, LGALS2, TGIF1, MOSPD1, ACE2, PLS1, SLC44A4, CST7, CEACAM8, TLR3, FXYD3, CARMIL1, MDK, GMPR, FTH1, CYP4F3, ESRP1, IFIT1, GPNMB, GALNT12, PIK3CB, PGCKA1, RASGRP1, STK26, CREM,
LTF, RGS1, ITK, ST6GALNAC2, CEP70, TFDP2, SERINC5, ALDH6A1, BMP2, PTBP3, GSTO1, HSPA2, H1-2, CDKN1C, DEPTOR, YPEL5, ABCC4, RIDA, STAT4, CLIC5, FCER1A, ZDHHC11, TAL1, IL15, VCAM1,
ASAP2, BID, RSAD2, AVPI1, GCH1, PRG2, MAP7, BCR, CCN3, MRS2, CRYL1, IRS2, ACSM3, TFF1, POMZP3, PRSS8, CXCL11, XK, LEPROTL1, RPA3, QPRT, ELANE, SLC17A3, TUFT1, H2BC5,
MYB, GRAMD2B, STOM, TBXA2R, TSPAN12, TOM1L1, DNAJB9, RGCC, RABGAP1L, BTG2, KRT19, GPRC5A, GZMA, ASNS, CKS2, UGCG, CALML4, SSX2IP, GREM1, S100A10, KLF4, SCGB2A1, EVI2A, SLC2A3, ISCA1,
PRTN3, FOLR1, AOC1, IDO1, H2AC6, BEX4, POLE2, PTGS2, CYB5R4, NQO2, KLRB1, PRKCA, TENT5C, ADAT1, AKAP9, REXO2, ADPRM, IFITM3, NEDD9, MUC1, HERC6, PRDX2, SPINT1, RALB, SAT1,
PPM1H, PDP1, PCNA, H2AC25, RHOT1, FBXL5, GMCL1, RAB38, GINS1, RAB32, SNAP23, EPCAM, SLC19A2, HEPH, CXCL10, MNDA, PLBD1, LRRC31, RHOB, ZNF331, MINPP1, PBLD, HDHD3, ALOX5, PRPF4,
ACOT13, KLF9, ATP6V1E1, CD48, PAWR, MYL12B, INHBA, IL1RN, SPINT2, DDX60, PTER, ITGA4, PLCE1, TDP2, EMX2, ADM, HPSE, DNAJC9, P3H2, NR4A1, NAP1L3, CENPU, CRBN, CXCL9, MFAP3L,
TPSAB1, BST1, S100A14, SLC7A8, CEACAM6, LIPT1, CTSS, HMGB2, RETREG1, GZMK, EAPP, MXI1, S100A9, MICU1, ZSCAN16, PTP4A1, GOLM1, PCLAF, SPATS2, EPHX1, MMP8, HTR2B, STXBP2, ZSCAN31, CDC42EP3

Decreased expression (250):
RPS4Y1, NFKBIE, APOD, MGP, A2M, PRR7, DPYSL3, SPINK2, SELENOP, KCTD12, SYNM, SRPX, PCDH9, EEF1A2, IGFBP5, TNC, SERPINF1, ADGRL2, DDX11, PCOLCE, EIF1AY, CP, IER5, MYBPC1, NES,
FABP7, EIF5A, ADGRG2, CYP26B1, PLS3, PIP, CXCL14, FASN, MMP7, TESC, AZGP1, ACTG2, G0S2, PRPH, LMO3, MEF2C, PBX3, ASCL1, CPE, FGFR1, COL9A3, GARS1, CRABP1, F3, KLF10,
NTRK2, COL6A3, SLC35G2, CX3CR1, CHRDL1, CD163, KRT14, STEAP3, COLEC12, TFPI, MARCKS, LPP, MGLL, C7, RTN2, CHI3L2, CLEC3B, LAMA4, AQP1, LIMCH1, MYH11, OLFM1, ACSL1, NCAPD3, INHBB,
ATP1A2, MEN1, VWF, CFD, HOPX, DDR2, COL3A1, TMEM70, CHST1, TUBB2B, ZNF589, ELK3, RET, GPM6B, CD99, ACTA2, KIF1A, NRN1, NNMT, PLXND1, MAPT, HEATR1, SERPINA3, SPHK1, IGF2BP3,
SORBS1, MTUS1, MAP1B, HEY1, CD83, MAFB, NPY, FN1, SNAP25, IL1R1, MCAM, EDNRB, CNR1, ZMIZ1, WWTR1, ADGRA2, ATP2A2, LHFPL6, PPP1R1A, PMP22, SLC29A1, RAPSN, CALCA, MRTFB, TMEM176B,
SLC43A3, HS3ST2, NOTCH1, PITX3, AGT, DMD, CES1, SFN, HNMT, SASH3, IGFBP1, PAX5, PCP4, FGL1, MIA, TBX2, CYB5R2, SPATS2L, SETBP1, CD302, COL6A2, NFIB, FBLN2, TUBB2A, SOBP,
PHLDA1, NR2F2, C1QA, OXA1L, TPM2, ITGA7, F12, RNASET2, MFAP4, LAPTM5, STMN2, EFNA5, VCP, IMPDH2, ACTC1, ARHGDIB, SOD3, EHHADH, SOX9, FXYD6, RB1, ENPP1, PDGFRA, CD248, SWAP70,
C1QB, PFKFB3, IL13RA2, CRYBG1, CILP, TAGLN, PDLIM3, L1CAM, IGFBP4, PLTP, IKBKE, RNASE1, NPEPL1, JPT1, PLA2G2A, SCRG1, LAMA2, SAMD4A, DNAJA3, SPAG16, CCL19, DNAJA1, CAMK2B, CSNK1D, COL1A2,
PTGER4, RGS5, RASL12, PTN, SYBU, IFNGR2, EYA1, MAP3K6, CFH, DEXI, PTGIS, NR2F1, BPIFA1, HMGCS1, MB, ACOX2, C4BPA, NEAT1, POU2AF1, BGN, ENPP2, LAIR1, NCKAP1L, SEPTIN10, TFEB,
LPIN1, HNRNPM, HAMP, SMARCC2, CRIP1, C3, KDM5D, KRT23, EIF3D, ETV5, PLXNA1, AKAP12, TNNI2, ASPH, TPPP3, CLU, BCL3, DEPP1, SYT17, PAQR4, KCNMB1, PLN, MMP2, OLFML2B, MAOB

Set: PADI2
peptidyl arginine deiminase, type II. This gene encodes a member of the peptidyl arginine deiminase family of enzymes, which catalyze the post-translational deimination of proteins by converting arginine residues into citrullines in the presence of calcium ions. The family members have distinct substrate specificities and tissue-specific expression patterns. The type II enzyme is the most widely expressed family member. Known substrates for this enzyme include myelin basic protein in the central nervous system and vimentin in skeletal muscle and macrophages. This enzyme is thought to play a role in the onset and progression of neurodegenerative human disorders, including Alzheimer disease and multiple sclerosis, and it has also been implicated in glaucoma pathogenesis. This gene exists in a cluster with four other paralogous genes. [provided by RefSeq, Jul 2008] (NCBI Entrez Gene Database, 11240)
Link: https://ncbi.nlm.nih.gov/gene/11240
